# CPC006 OV7 6H-quinacrine dihydrochloride dihydrate-10.0

Organism: Homo sapiens
Source: Enrichr library LINCS L1000 Chem Pert
Set type: genes differentially expressed after treatment with a drug or compound
Resource: https://clue.io/

Up-regulated or higher (60):
- CHEK1 (checkpoint kinase 1)
- AP3S2 (adaptor related protein complex 3 subunit sigma 2)
- KDM3A (lysine demethylase 3A)
- ATXN2L (ataxin 2 like)
- TCF3 (transcription factor 3)
- DMAC2 (distal membrane arm assembly component 2)
- TSEN2 (tRNA splicing endonuclease subunit 2)
- KCNMA1 (potassium calcium-activated channel subfamily M alpha 1)
- ZNF329 (zinc finger protein 329)
- TANC2 (tetratricopeptide repeat, ankyrin repeat and coiled-coil containing 2)
- NPM1 (nucleophosmin 1)
- IL27RA (interleukin 27 receptor subunit alpha)
- CALU (calumenin)
- NOS3 (nitric oxide synthase 3)
- ADAMTS7 (ADAM metallopeptidase with thrombospondin type 1 motif 7)
- MFNG (MFNG O-fucosylpeptide 3-beta-N-acetylglucosaminyltransferase)
- PATJ (PATJ crumbs cell polarity complex component)
- KIF5C (kinesin family member 5C)
- NPAS1 (neuronal PAS domain protein 1)
- AGFG2 (ArfGAP with FG repeats 2)
- CDKN1C (cyclin dependent kinase inhibitor 1C)
- OXA1L (OXA1L mitochondrial inner membrane insertase)
- NEU2 (neuraminidase 2)
- NPR2 (natriuretic peptide receptor 2)
- POU3F2 (POU class 3 homeobox 2)
- KCNJ12 (potassium inwardly rectifying channel subfamily J member 12)
- COCH (cochlin)
- FKBP1A (FKBP prolyl isomerase 1A)
- PRAMEF11 (PRAME family member 11)
- ATP6V0A1 (ATPase H+ transporting V0 subunit a1)
- TMEM97 (transmembrane protein 97)
- HAVCR1 (hepatitis A virus cellular receptor 1)
- RAB3GAP2 (RAB3 GTPase activating non-catalytic protein subunit 2)
- NR2F6 (nuclear receptor subfamily 2 group F member 6)
- NRIP2 (nuclear receptor interacting protein 2)
- GRM5 (glutamate metabotropic receptor 5)
- TM9SF1 (transmembrane 9 superfamily member 1)
- GALR2 (galanin receptor 2)
- GABBR2 (gamma-aminobutyric acid type B receptor subunit 2)
- SLC17A7 (solute carrier family 17 member 7)
- PRUNE1 (prune exopolyphosphatase 1)
- TGFBR2 (transforming growth factor beta receptor 2)
- TALDO1 (transaldolase 1)
- ITGA2B (integrin subunit alpha 2b)
- CCNC (cyclin C)
- TGM3 (transglutaminase 3)
- ATP11A (ATPase phospholipid transporting 11A)
- ADCY9 (adenylate cyclase 9)
- CLTB (clathrin light chain B)
- HNRNPA3 (heterogeneous nuclear ribonucleoprotein A3)
- ZKSCAN4 (zinc finger with KRAB and SCAN domains 4)
- CHGA (chromogranin A)
- DTNA (dystrobrevin alpha)
- ATG3 (autophagy related 3)
- BEX4 (brain expressed X-linked 4)
- ADRA1A (adrenoceptor alpha 1A)
- PRKCI (protein kinase C iota)
- QKI (QKI, KH domain containing RNA binding)
- PPIA (peptidylprolyl isomerase A)
- CAB39 (calcium binding protein 39)

Down-regulated or lower (80):
HEG1, HCN2, DDB1, MOG, PKLR, CCHCR1, IFNA2, CEBPE, FPGS, ZNF79, GNPDA1, CLINT1, SGF29, CCR9, EML3, FBXL12, SPINK2, ZSCAN12, APOC4, CHIC2, ZNHIT1, SEC22B, ARID5B, FAM149B1, NNT,
MTERF3, CD84, ZNF93, PTK2B, RPA1, CHRNA5, ZRSR2, AMACR, HSD17B11, PRX, ASMT, TCERG1, PSMD2, BHLHE40, RAB11B, ZP2, COL10A1, AKAP9, RREB1, PLSCR3, RAB27A, ARIH2, JADE2, DNM1, CASP6,
MVB12B, CBL, HDGFL3, BRCA2, ZNHIT6, DDR1, CASKIN2, SH3BP5, HINT1, ZNF586, AKT3, ELF5, NPEPL1, ATXN7L1, ARPC2, ABHD2, DCAF6, ZPBP, LINC01565, REEP4, ASGR2, NFKBIE, NHLRC2, GPAA1, MNAT1,
RUVBL1, CHRNG, ARHGAP11A, ADH5, EIF2B3
